Gene set: CRCGN009_HEPG2_24H:K22
Species: Homo sapiens
Database: Harmonizome dataset Carcinogenome Chemical Perturbation Carcinogenicity Signatures
Description: (2-chloroethyl)trimethylammonium chloride 5.1 um perturbation at 24 h in HEPG2 (Carcinogenome)
Set type: small molecule perturbation
Association: gene-small molecule perturbation associations by differential expression of gene following small molecule perturbation
Measurement: gene expression by L1000 assay

Increased expression (32):
- MAMLD1 (mastermind like domain containing 1)
- CYCS (cytochrome c, somatic)
- PPARG (peroxisome proliferator activated receptor gamma)
- BZW2 (basic leucine zipper and W2 domains 2)
- STIMATE (STIM activating enhancer)
- RRS1 (regulator of ribosome synthesis 1)
- XPNPEP1 (X-prolyl aminopeptidase 1)
- MCOLN1 (mucolipin TRP cation channel 1)
- NOSIP (nitric oxide synthase interacting protein)
- PRR15L (proline rich 15 like)
- ZFP36 (ZFP36 zinc finger CCCH-type)
- CXCR4 (C-X-C motif chemokine receptor 4)
- TXNL4B (thioredoxin like 4B)
- SKIC8 (SKI8 subunit of superkiller complex)
- NUCB2 (nucleobindin 2)
- GSTZ1 (glutathione S-transferase zeta 1)
- VGLL4 (vestigial like family member 4)
- LOC122526780 (uncharacterized LOC122526780)
- CHN1 (chimerin 1)
- SUV39H1 (SUV39H1 histone lysine methyltransferase)
- PSMD3 (proteasome 26S subunit, non-ATPase 3)
- KIF20A (kinesin family member 20A)
- BACE2 (beta-secretase 2)
- SKIC2 (SKI2 subunit of superkiller complex)
- AXIN1 (axin 1)
- FKBPL (FKBP prolyl isomerase like)
- EGF (epidermal growth factor)
- ARL4A (ARF like GTPase 4A)
- TMA16 (translation machinery associated 16 homolog)
- CTSL (cathepsin L)
- WDR13 (WD repeat domain 13)
- DIPK1A (divergent protein kinase domain 1A)

Decreased expression (28):
ZNF586, GNAS, KDM3A, PCNA, ATP6V1D, CCNB2, GTPBP8, CDC20, SLC7A5, CSK, MAP4K4, PRPF4, COG2, CASP7, CAB39, OXA1L, FABP5, TLR4, TM9SF2, FASTKD5, TWF2, PDHX, GAA, LDHD, RPN1,
F5, PDZD2, NBEAL2
